Set: CPC006 SKM1 6H-vorinostat-10.0
Species: Homo sapiens
Database: Enrichr library LINCS L1000 Chem Pert
Set type: genes differentially expressed after treatment with a drug or compound
Resource: https://clue.io/

Up-regulated or higher (136):
DKFZP434A062 DDX42 ANKRD12 COL18A1 ST3GAL6 PDE4A EPOR SRCAP PMP22 NALF2 PCK2 DNTTIP2 EPS8L1 NOTCH1 STX1A RBCK1 BMP10 DLEC1 HSPA4 TCP10L3 C1orf35 RASL12 RETREG2 NSG2 GAB2
ARHGAP28 STUM CLEC16A HMOX2 FOSL2 AURKB ARL4C CPN2 ELK1 APLNR AKR1C2 CPNE6 CLDN15 COL1A1 DCP1A ABR BATF C1QB CORO1A CLN3 CA12 HSPH1 PKP3 IGHM ANKRA2
GTF2H3 MAP3K7 AKAP9 APBA1 GALR2 B9D2 ARSD BCL7C DUSP22 ESRRA DNASE2 DCPS GOLGA1 ACOX1 FAM53C P2RY2 KLHL20 CREG1 COPS8 SLC17A7 RAB3GAP2 ANXA11 DHX8 PATJ ALAD
ASAP3 STK10 DNMT3L ALDOB CAPN9 DECR2 P2RY14 APOE ITGB4 HS2ST1 HEMK1 NOSIP ARIH1 IL13RA1 CACNA1D CCDC33 COPZ2 POU3F2 CCR9 C1QA DCLK1 BACE2 CD81 CLEC11A FSHB
NR2F6 ITGB3 ALDH7A1 BIRC2 CASQ2 TEDC2 AAK1 ARFGAP1 CCDC40 DSG2 GNAI2 CCNA1 DNAH3 GP2 CEP97 TRIM2 DTX2 FYN PIN1P1 AKAP13 AMIGO2 PNLIPRP2 CD3E COCH MAP3K4
NAXD FBXL14 MBNL2 GZMK PMPCA AURKA DDX19A EP300 CDC14A ACAA2 ETV2

Down-regulated or lower (94):
- CHL1 (cell adhesion molecule L1 like)
- ZNF821 (zinc finger protein 821)
- SEC61A2 (SEC61 translocon subunit alpha 2)
- BCR (BCR activator of RhoGEF and GTPase)
- KIF5B (kinesin family member 5B)
- DPP6 (dipeptidyl peptidase like 6)
- ZNF83 (zinc finger protein 83)
- EPAS1 (endothelial PAS domain protein 1)
- SMNDC1 (survival motor neuron domain containing 1)
- ACYP2 (acylphosphatase 2)
- DOCK9 (dedicator of cytokinesis 9)
- HHEX (hematopoietically expressed homeobox)
- STAT5B (signal transducer and activator of transcription 5B)
- AP3D1 (adaptor related protein complex 3 subunit delta 1)
- SYT1 (synaptotagmin 1)
- TRIM23 (tripartite motif containing 23)
- ITSN1 (intersectin 1)
- SHTN1 (shootin 1)
- GZMB (granzyme B)
- QTGAL (queuosine-tRNA galactosyltransferase)
- BOP1 (BOP1 ribosomal biogenesis factor)
- ATXN1 (ataxin 1)
- EIF1AX (eukaryotic translation initiation factor 1A X-linked)
- B3GNT3 (UDP-GlcNAc:betaGal beta-1,3-N-acetylglucosaminyltransferase 3)
- TLE6 (TLE family member 6, subcortical maternal complex member)
- ACTR5 (actin related protein 5)
- HMG20B (high mobility group 20B)
- EPB41L2 (erythrocyte membrane protein band 4.1 like 2)
- CROCC (ciliary rootlet coiled-coil, rootletin)
- DDIT4 (DNA damage inducible transcript 4)
- ATP5PD (ATP synthase peripheral stalk subunit d)
- MBNL1 (muscleblind like splicing regulator 1)
- PIK3C3 (phosphatidylinositol 3-kinase catalytic subunit type 3)
- CEP76 (centrosomal protein 76)
- TGM1 (transglutaminase 1)
- URI1 (URI1 prefoldin like chaperone)
- MBD2 (methyl-CpG binding domain protein 2)
- FAM13A (family with sequence similarity 13 member A)
- EFCAB14 (EF-hand calcium binding domain 14)
- PGRMC1 (progesterone receptor membrane component 1)
- EIF3M (eukaryotic translation initiation factor 3 subunit M)
- ZMIZ1 (zinc finger MIZ-type containing 1)
- FGA (fibrinogen alpha chain)
- RBMS1 (RNA binding motif single stranded interacting protein 1)
- ASPN (asporin)
- ZNF468 (zinc finger protein 468)
- ARL6IP4 (ARF like GTPase 6 interacting protein 4)
- DEGS1 (delta 4-desaturase, sphingolipid 1)
- ALX3 (ALX homeobox 3)
- CTNND1 (catenin delta 1)
- G3BP1 (G3BP stress granule assembly factor 1)
- CDK5RAP3 (CDK5 regulatory subunit associated protein 3)
- RECK (reversion inducing cysteine rich protein with kazal motifs)
- CYTH1 (cytohesin 1)
- NIPSNAP1 (nipsnap homolog 1)
- TCERG1 (transcription elongation regulator 1)
- EYA2 (EYA transcriptional coactivator and phosphatase 2)
- RUVBL1 (RuvB like AAA ATPase 1)
- DDX18 (DEAD-box helicase 18)
- MLNR (motilin receptor)
- RBM6 (RNA binding motif protein 6)
- ADRB3 (adrenoceptor beta 3)
- CLSPN (claspin)
- TP53BP2 (tumor protein p53 binding protein 2)
- AJAP1 (adherens junctions associated protein 1)
- CYP2A7P1 (cytochrome P450 family 2 subfamily A member 7 pseudogene 1)
- NQO2 (N-ribosyldihydronicotinamide:quinone dehydrogenase 2)
- DMAC2L (distal membrane arm assembly component 2 like)
- KLHL21 (kelch like family member 21)
- IGFBP1 (insulin like growth factor binding protein 1)
- HSD17B11 (hydroxysteroid 17-beta dehydrogenase 11)
- XBP1 (X-box binding protein 1)
- LOC100499177
- BMP4 (bone morphogenetic protein 4)
- APBB2 (amyloid beta precursor protein binding family B member 2)
- RFX5 (regulatory factor X5)
- GPR137 (G protein-coupled receptor 137)
- FAM149B1 (family with sequence similarity 149 member B1)
- ATOSB (atos homolog B)
- SNTB2 (syntrophin beta 2)
- FAM50A (family with sequence similarity 50 member A)
- HSPD1 (heat shock protein family D (Hsp60) member 1)
- CLINT1 (clathrin interactor 1)
- MAPKAPK2 (MAPK activated protein kinase 2)
- GATA3 (GATA binding protein 3)
- MYO1F (myosin IF)
- DDX3X (DEAD-box helicase 3 X-linked)
- CDC42 (cell division cycle 42)
- APOBEC3F (apolipoprotein B mRNA editing enzyme catalytic subunit 3F)
- ACVR1 (activin A receptor type 1)
- EIF4A1 (eukaryotic translation initiation factor 4A1)
- H3C8 (H3 clustered histone 8)
- SERPINA6 (serpin family A member 6)
- EFCAB11 (EF-hand calcium binding domain 11)
